Gene set: CPC006 H1299 6H-chemistry 2804-10.0
Species: Homo sapiens
Database: Enrichr library LINCS L1000 Chem Pert
Set type: genes differentially expressed after treatment with a drug or compound
Resource: https://clue.io/

Up-regulated or higher (122):
- EDNRB (endothelin receptor type B)
- EP300 (EP300 lysine acetyltransferase)
- BEX4 (brain expressed X-linked 4)
- DNAH9 (dynein axonemal heavy chain 9)
- EPOR (erythropoietin receptor)
- ZNF586 (zinc finger protein 586)
- LSM14A (LSM14A mRNA processing body assembly factor)
- MNAT1 (MNAT1 component of CDK activating kinase)
- CENPC (centromere protein C)
- BSPRY (B-box and SPRY domain containing)
- ITGB6 (integrin subunit beta 6)
- ELAVL1 (ELAV like RNA binding protein 1)
- HES1 (hes family bHLH transcription factor 1)
- NREP (neuronal regeneration related protein)
- ITPR1 (inositol 1,4,5-trisphosphate receptor type 1)
- ESR1 (estrogen receptor 1)
- INVS (inversin)
- EDA (ectodysplasin A)
- SPPL2B (signal peptide peptidase like 2B)
- CAPN11 (calpain 11)
- CDHR1 (cadherin related family member 1)
- HSP90B1 (heat shock protein 90 beta family member 1)
- SMARCD2 (SWI/SNF related BAF chromatin remodeling complex subunit D2)
- RITA1 (RBPJ interacting and tubulin associated 1)
- VWA7 (von Willebrand factor A domain containing 7)
- HSPH1 (heat shock protein family H (Hsp110) member 1)
- TMCO1 (transmembrane and coiled-coil domains 1)
- HNF4G (hepatocyte nuclear factor 4 gamma)
- ERLIN1 (ER lipid raft associated 1)
- ANKRD10 (ankyrin repeat domain 10)
- PRR5 (proline rich 5)
- HAX1 (HCLS1 associated protein X-1)
- FOXM1 (forkhead box M1)
- NOP16 (NOP16 nucleolar protein)
- RFPL2 (ret finger protein like 2)
- ALDOB (aldolase, fructose-bisphosphate B)
- CASP1 (caspase 1)
- PPP1R14B (protein phosphatase 1 regulatory inhibitor subunit 14B)
- C11orf71 (chromosome 11 open reading frame 71)
- TJAP1 (tight junction associated protein 1)
- BAP1 (BRCA1 associated deubiquitinase 1)
- FASTKD5 (FASTK mitochondrial RNA regulator 5)
- RFX1 (regulatory factor X1)
- SMNDC1 (survival motor neuron domain containing 1)
- AQP1 (aquaporin 1 (Colton blood group))
- APEH (acylaminoacyl-peptide hydrolase)
- GRID2 (glutamate ionotropic receptor delta type subunit 2)
- ELAC2 (elaC ribonuclease Z 2)
- JUN (Jun proto-oncogene, AP-1 transcription factor subunit)
- PRCP (prolylcarboxypeptidase)
- LAP3 (leucine aminopeptidase 3)
- ARHGAP12 (Rho GTPase activating protein 12)
- MELK (maternal embryonic leucine zipper kinase)
- UBQLN2 (ubiquilin 2)
- SYNGR3 (synaptogyrin 3)
- TOMM70 (translocase of outer mitochondrial membrane 70)
- ANKRA2 (ankyrin repeat family A member 2)
- MPC2 (mitochondrial pyruvate carrier 2)
- AMZ2 (archaelysin family metallopeptidase 2)
- PTK2B (protein tyrosine kinase 2 beta)
- UTP25 (UTP25 small subunit processome component)
- SLC3A2 (solute carrier family 3 member 2)
- CCL25 (C-C motif chemokine ligand 25)
- ZXDB (zinc finger X-linked duplicated B)
- PTMA (prothymosin alpha)
- COL1A1 (collagen type I alpha 1 chain)
- CDH3 (cadherin 3)
- LOXL1 (lysyl oxidase like 1)
- CYB5B (cytochrome b5 type B)
- AASS (aminoadipate-semialdehyde synthase)
- BTD (biotinidase)
- ARID1A (AT-rich interaction domain 1A)
- HOMER2 (homer scaffold protein 2)
- SORBS3 (sorbin and SH3 domain containing 3)
- AMT (aminomethyltransferase)
- XPNPEP1 (X-prolyl aminopeptidase 1)
- APOE (apolipoprotein E)
- TNK2 (tyrosine kinase non receptor 2)
- RPL18 (ribosomal protein L18)
- IGF1R (insulin like growth factor 1 receptor)
- VPS26C (VPS26 endosomal protein sorting factor C)
- ISYNA1 (inositol-3-phosphate synthase 1)
- SLC27A3 (solute carrier family 27 member 3)
- OGN (osteoglycin)
- FN1 (fibronectin 1)
- ABCA1 (ATP binding cassette subfamily A member 1)
- SFN (stratifin)
- DAP (death associated protein)
- TAF4 (TATA-box binding protein associated factor 4)
- PLXNA1 (plexin A1)
- FABP5 (fatty acid binding protein 5)
- CNMD (chondromodulin)
- DBH (dopamine beta-hydroxylase)
- RER1 (retention in endoplasmic reticulum sorting receptor 1)
- ADRA1A (adrenoceptor alpha 1A)
- ANXA2P1 (annexin A2 pseudogene 1)
- FOXC2 (forkhead box C2)
- PHGDH (phosphoglycerate dehydrogenase)
- ITGB5 (integrin subunit beta 5)
- KIF5C (kinesin family member 5C)
- GYG2 (glycogenin 2)
- BLM (BLM RecQ like helicase)
- FNBP1 (formin binding protein 1)
- TANC2 (tetratricopeptide repeat, ankyrin repeat and coiled-coil containing 2)
- ARID4B (AT-rich interaction domain 4B)
- SLC30A10 (solute carrier family 30 member 10)
- SNHG20 (small nucleolar RNA host gene 20)
- TFPI (tissue factor pathway inhibitor)
- TMEM258 (transmembrane protein 258)
- ISOC1 (isochorismatase domain containing 1)
- COQ8B (coenzyme Q8B)
- PRKCI (protein kinase C iota)
- DVL1 (dishevelled segment polarity protein 1)
- KNL1 (kinetochore scaffold 1)
- ANXA2P2 (annexin A2 pseudogene 2)
- EML3 (EMAP like 3)
- DICER1 (dicer 1, ribonuclease III)
- RNF34 (ring finger protein 34)
- OGFOD3 (2-oxoglutarate and iron dependent oxygenase domain containing 3)
- PLXDC1 (plexin domain containing 1)
- CROCC (ciliary rootlet coiled-coil, rootletin)
- CEP104 (centrosomal protein 104)

Down-regulated or lower (64):
BHMT2 NPR2 CALM1 TACC2 LSM14A COPB2 BBIP1 AAGAB CD33 BEND5 ASAP3 FZD7 P2RY14 ZNF862 ATP2B1 PSMG1 CD3E RAB31 BCL7A FN3K TMEM106C ZSCAN12 CPNE6 CLIC4 ELK4
APC2 MTCL1 BCAR3 DKC1 AFF1 FFAR2 RPS16 RAC2 TRAPPC3 CSTF1 H6PD RSU1 ADCK2 DAXX KCND3 CHD3 BMP7 IDH3A CNOT4 CD52 CTNNA1 GAB2 WASHC3 NPAS2 IL1R1
NALF2 ZNF821 PCM1 BAG3 B3GAT3 BAHCC1 FERMT2 DSP BLNK EFNA4 HBS1L BRD4 CHRNB1 RBCK1
